Organism: Homo sapiens
Source: Enrichr library LINCS L1000 Chem Pert
Set type: genes differentially expressed after treatment with a drug or compound
Resource: https://clue.io/

Up-regulated or higher (37):
SMC1A CCL5 SLC35F2 MTUS1 MME TSPAN13 PTGDS TESC FGFR2 CMAHP KLK11 CXCL13 TPD52 CD24 HOMER2 SCGB2A2 GREB1 INSR CAV1 CLIC3 PDCD4 UBE2J1 TPD52L1 RHOH CD8A
H2BC12 SERPINB9 ZNF589 MX1 SLPI CHST15 KLRK1 CRYBG1 PLPP2 FBP1 PTDSS1 TMEM45A

Down-regulated or lower (34):
- AKR1C2 (aldo-keto reductase family 1 member C2)
- AKR7A3 (aldo-keto reductase family 7 member A3)
- CASP2 (caspase 2)
- CCND2 (cyclin D2)
- CD58 (CD58 molecule)
- CDC42 (cell division cycle 42)
- CDKN1A (cyclin dependent kinase inhibitor 1A)
- CXCL8 (C-X-C motif chemokine ligand 8)
- DDX17 (DEAD-box helicase 17)
- DNAJB1 (DnaJ heat shock protein family (Hsp40) member B1)
- EGFR (epidermal growth factor receptor)
- FBN1 (fibrillin 1)
- FBN2 (fibrillin 2)
- HIGD1A (HIG1 hypoxia inducible domain family member 1A)
- HSPA1A (heat shock protein family A (Hsp70) member 1A)
- HSPA8 (heat shock protein family A (Hsp70) member 8)
- ID2 (inhibitor of DNA binding 2)
- IFRD2 (interferon related developmental regulator 2)
- IGFBP7 (insulin like growth factor binding protein 7)
- JUN (Jun proto-oncogene, AP-1 transcription factor subunit)
- MAPKAPK5 (MAPK activated protein kinase 5)
- MFAP5 (microfibril associated protein 5)
- NBL1 (NBL1, DAN family BMP antagonist)
- NEAT1 (nuclear paraspeckle assembly transcript 1)
- NRIP1 (nuclear receptor interacting protein 1)
- PON2 (paraoxonase 2)
- RAB13 (RAB13, member RAS oncogene family)
- TGFBR2 (transforming growth factor beta receptor 2)
- TIMP3 (TIMP metallopeptidase inhibitor 3)
- TPR (translocated promoter region, nuclear basket protein)
- VCAM1 (vascular cell adhesion molecule 1)
- VCAN (versican)
- VGLL4 (vestigial like family member 4)
- VSIG4 (V-set and immunoglobulin domain containing 4)

Set: LJP005 SKBR3 3H-LDN-193189-1.11
